Gene set: Meloxicam_SNU-423
Species: Homo sapiens
Database: Harmonizome dataset Tahoe Therapeutics Tahoe 100M Perturbation Atlas
Description: Meloxicam perturbation in SNU-423 cell line (Tahoe Therapeutics)
Set type: drug perturbation
Association: gene-drug perturbation associations by differential expression of gene following drug perturbation
Measurement: gene expression by RNA-seq

Increased expression (100):
SOD2, MYH9, IGFN1, COL6A3, NAMPT, GLIS3, VCAN, KYNU, FAM20C, BICC1, SMAD3, ZBTB38, AGAP1, ABCA1, HMGA2, MAGI2, AHNAK, ITGA2, MLPH, KCNMA1, DCBLD2, HIVEP2, GBE1, VMP1, ZBTB20,
PAPPA, TNS3, SPTBN1, PHF3, ARRDC3, PLOD2, PTPRK, IMMP2L, ASPH, PFKP, MCL1, ANKS1B, CDH13, EXT1, EHBP1, RERE, TRIP12, FOXP1, MACF1, VCL, HDAC9, PLEC, PTH2R, RBFOX1, INTS6,
SIPA1L1, COL5A1, IGF2BP3, APP, SMYD3, NFATC2, DPYD, DST, PDE10A, GFPT2, ARID1B, GOLGB1, RAI14, SEPTIN9, MX1, IFIT3, ZMYND8, MYO9A, TIAM2, EXOC6B, CASK, HERC4, ETV6, BCAS3, PITPNC1,
PHF21A, ZC3H12B, MBNL2, AFF3, AFDN, CDKAL1, TAF1, CEP112, GPC6, INHBA, RABGAP1L, EXOC4, SVIL, PARP14, CEP250, ATM, IGF1R, CNIH3, EIF2AK2, AFAP1, RFX3, MBD5, CDK12, AMPD3, ST3GAL3

Decreased expression (100):
- GAPDH (glyceraldehyde-3-phosphate dehydrogenase)
- VIM (vimentin)
- FTL (ferritin light chain)
- TMSB10 (thymosin beta 10)
- HLA-B (major histocompatibility complex, class I, B)
- RPS6 (ribosomal protein S6)
- SPARC (secreted protein acidic and cysteine rich)
- MT2A (metallothionein 2A)
- B2M (beta-2-microglobulin)
- MARCKS (myristoylated alanine rich protein kinase C substrate)
- FTH1 (ferritin heavy chain 1)
- RPS12 (ribosomal protein S12)
- RPS8 (ribosomal protein S8)
- RPL35A (ribosomal protein L35a)
- RPS19 (ribosomal protein S19)
- RPLP1 (ribosomal protein lateral stalk subunit P1)
- RPL23 (ribosomal protein L23)
- RPLP2 (ribosomal protein lateral stalk subunit P2)
- RPS3 (ribosomal protein S3)
- TPT1 (tumor protein, translationally-controlled 1)
- RPL12 (ribosomal protein L12)
- ZNF292 (zinc finger protein 292)
- RPL19 (ribosomal protein L19)
- CADM1 (cell adhesion molecule 1)
- UGCG (UDP-glucose ceramide glucosyltransferase)
- IER3 (immediate early response 3)
- ENO1 (enolase 1)
- PGK1 (phosphoglycerate kinase 1)
- ANXA2 (annexin A2)
- RAB7A (RAB7A, member RAS oncogene family)
- PTMA (prothymosin alpha)
- LOC112694756 (uncharaterized LOC112694756)
- IFITM3 (interferon induced transmembrane protein 3)
- RPL9 (ribosomal protein L9)
- RPL36 (ribosomal protein L36)
- PLIN2 (perilipin 2)
- RPS4X (ribosomal protein S4 X-linked)
- RPL37A (ribosomal protein L37a)
- RPS13 (ribosomal protein S13)
- RPS23 (ribosomal protein S23)
- RPLP0 (ribosomal protein lateral stalk subunit P0)
- HSP90B1 (heat shock protein 90 beta family member 1)
- RPL36A (ribosomal protein L36a)
- RPL11 (ribosomal protein L11)
- EIF1 (eukaryotic translation initiation factor 1)
- GOLGA4 (golgin A4)
- RACK1 (receptor for activated C kinase 1)
- HLA-A (major histocompatibility complex, class I, A)
- RPL32 (ribosomal protein L32)
- RPS24 (ribosomal protein S24)
- RPS21 (ribosomal protein S21)
- TSC22D2 (TSC22 domain family member 2)
- ADM (adrenomedullin)
- GNAS (GNAS complex locus)
- PABPC1 (poly(A) binding protein cytoplasmic 1)
- RPS14 (ribosomal protein S14)
- RPL7A (ribosomal protein L7a)
- S100A9 (S100 calcium binding protein A9)
- HILPDA (hypoxia inducible lipid droplet associated)
- RPS10 (ribosomal protein S10)
- HELZ (helicase with zinc finger)
- WSB1 (WD repeat and SOCS box containing 1)
- RPL28 (ribosomal protein L28)
- ACTG1 (actin gamma 1)
- RPL26 (ribosomal protein L26)
- RPL35 (ribosomal protein L35)
- RPL31 (ribosomal protein L31)
- PKM (pyruvate kinase M1/2)
- YBX1 (Y-box binding protein 1)
- ERO1A (endoplasmic reticulum oxidoreductase 1 alpha)
- RPL5 (ribosomal protein L5)
- ELL2 (elongation factor for RNA polymerase II 2)
- RPL37 (ribosomal protein L37)
- RPS27 (ribosomal protein S27)
- NUCKS1 (nuclear casein kinase and cyclin dependent kinase substrate 1)
- MORF4L2 (mortality factor 4 like 2)
- RPS20 (ribosomal protein S20)
- EIF4A1 (eukaryotic translation initiation factor 4A1)
- PNISR (PNN interacting serine and arginine rich protein)
- IFI6 (interferon alpha inducible protein 6)
- RPL7 (ribosomal protein L7)
- PFN1 (profilin 1)
- QKI (QKI, KH domain containing RNA binding)
- RPS29 (ribosomal protein S29)
- BASP1 (brain abundant membrane attached signal protein 1)
- RPS25 (ribosomal protein S25)
- HSP90AA1 (heat shock protein 90 alpha family class A member 1)
- RPS27A (ribosomal protein S27a)
- DEK (DEK proto-oncogene)
- NAP1L1 (nucleosome assembly protein 1 like 1)
- RPL34 (ribosomal protein L34)
- EGR1 (early growth response 1)
- IFITM1 (interferon induced transmembrane protein 1)
- CTSD (cathepsin D)
- POLR2A (RNA polymerase II subunit A)
- RPL17-C18orf32 (RPL17-C18orf32 readthrough)
- PCBP2 (poly(rC) binding protein 2)
- HMGA1 (high mobility group AT-hook 1)
- RPS17 (ribosomal protein S17)
- BNIP3 (BCL2 interacting protein 3)
